Gene list: High Fat Diet-Induced Macrophage GSE126887 1
Species: Mus musculus
Database: Enrichr library RNAseq Automatic GEO Signatures Mouse
Study: GSE126887
Set type: genes differentially expressed between conditions of a GEO RNA-seq study

Up-regulated or higher (250):
Fkbp14 Ptgs2 Rpl14-ps1 Cmpk1 Tmem26 3830403N18Rik Mgp Dstn Ca6 Col1a1 Itm2a RP23-457I3.2 Tpsab1 Gas1 Tubb6 Evi2a Mmp19 Synpo2 Vcam1 Pon2 Emp1 Capn2 Cnih1 Vldlr Sparc
Serping1 Steap4 Col1a2 Serpinb6b Sgtb Col5a1 Fermt2 E2f6 Osmr Hmcn1 Evi2b Agpat5 Ociad1 Hsdl2 Lama4 Casp12 Pcdh7 Efemp1 Igkv12-89 Hdgf Casp8 Tmem41a Pus3 Ddr2 Gm7206
Ca2 Eif2s2 Zfp781b H3f3c Susd1 Mmp3 Slc43a3 Ndrg2 Tpbgl Ccn3 Tmem9b Smim10l1 Calcrl Dlg2 Siral2 Slco2b1 Fgfr2 Srpx Il1rn Ppic Asns Chordc1 Glul Plau Enpp2
Col6a3 Klf10 Ptges3-ps Stk39 Psmd12 Dclk1 Gemin6 Mfsd1 Vma22 S100a16 Cxcl5 Tm6sf1 Spta1 Cbr3 Tsc22d1 Fos Eif4e Fam177a2 Jchain Plcb1 Luzp1 Tipin Wwp1 Serpinb8 Ccdc43
Ghitm Gm29216 Hspa9 Ighv11-2 B3gnt5 Raet1d Dusp1 Cav2 C1s1 Thbs2 Pgk1-rs7 Matn2 Dnaja1 Vopp1 Il33 1700012B09Rik Akr1b8 Krtcap2 Ly96 Gapdh-ps16 Serpina3n Ptpn22 Nup35 Angptl4 Cacna2d1
Hmga2 Cyp7b1 Dcn Gstt3 Arhgap29 Cyb5r1 Dusp5 Pam Odc1 Itih5 Lrrc39 Aqp9 Prrx1 Ankrd33b Cldn23 Selenoi Cxadr Clec10a Btbd10 Cav1 Dnajb4 Bgn Ppfibp1 Gcsh Cxcl1
Nckap1 Rpl37rt Gm6741 Il1r1 Col5a3 Tph1 Rpl36a-ps2 Igkv14-126 Gm15899 Cpt1a Gm9299 Bicc1 Postn Pvr Nnmt Ino80c Cavin1 Gm5931 Tpm4 RP24-560O24.2 Bzw2 Gpat3 Hilpda Chl1 Cyp1b1
Get1 Igkv4-68 Slc25a24 F2r Sh3bgrl2 Clu Amigo2 Srp54a Fbn1 Gm7536 Pcnp Nid1 Itgav Epdr1 Lum Plod2 Pdf Phgdh Ehd2 Ghr Gja1 Nfkbia Cd55 Ccr1 Cd36
Gpx8 Dnajc9 Gcnt1 Pdgfc Havcr2 Dynll1 Tmbim1 Pawr Col6a5 Clca3a2 Ube2w Col5a2 F11r Plet1 Ndc1 Nars1 Igfbp7 Serpinb6a Bst1 Snrpa1 Col3a1 Mxra8 Serpinb9b Zfp984 Tshz2
Fastkd5 Rnase4 Dpy19l3 Cdh11 Arf4 Pltp Eif5a2 Nus1 Rps12-ps4 Pdgfra Gm15427 Pappa Uchl5 Ttc9 Plp2 Sdc2 Stx11 Errfi1 Rab32 Scarb2 Tnfrsf9 Sinhcaf Gm12338 Amd1 Il6

Down-regulated or lower (250):
7530428D23Rik Aacs AB124611 Abca1 Abcc5 Acaca Acss1 Adgrg3 Agap1 Ahcyl1 Ahnak2 Alas1 Alox15 Anxa11 Arhgap17 Arhgap9 Arid3a Arl10 Atox1 AW822252 Batf3 Bex1 Bex6 Bhlhe41 Cbl
Ccdc107 Ccdc60 Ccdc88b Ccr2 Ccr3 Ccrl2 Cd209a Cd209c Cd274 Cd300ld3 Cd300lf Cd52 Cd72 Cd74 Cdkn1c Cfap61 Clec2g Clec7a Clec9a Cpne1 Csf1 Csf1r Csf3r Cst3 Ctcfl
Cxcr1 Dach1 Dennd11 Dhcr24 Dhcr7 Dio2 Dnah12 Dnah6 Dnmt3a Dpep3 Eef1a2 Efcc1 Elovl6 Eno2 Entpd1 Evl F10 F5 Fasn Fcgr2b Fcgr4 Fdft1 Fdps Flt1 Flt3
Fn1 Fstl1 Fth1 Fus Gabbr2 Galnt2 Gm10521 GM10801 GM15440 Gm16588 Gm17131 Gm17230 GM17420 Gm20683 GM21750 Gm3055 Gm37515 Gm42927 Gm43960 Gm45038 Gm6505 Gsdma Gstm1 Gstm2 Gvin-ps4
H2-DMa H2-K2 H2-Q10 H2-Q5 H2-T23 Hipk2 Hmgcr Hmgcs1 Hp Hsd17b7 Hvcn1 Ifitm6 Inpp4a Inpp5j Itgb3 Itpr1 Kcnj2 Kctd12 Klrb1b Large1 Lmo2 Lox Loxl3 Lpin1 Lpl
Lpp Lss Lst1 Ltbp3 Mamdc2 Marchf1 Marcks Mcemp1 Mcf2l Mertk Mfge8 Mlip Mmp9 Msr1 Mag Mvd Mxd4 Napsa Ncf4 Ndufa13 Nim1k Ninj1 Ogt Or2y7 P2rx1
Padi4 Pcyt2 Pde6a Pde7b Phf11a Phlpp1 Pik3cd Pla2g3 Plbd1 Pld4 Plpp3 Plxna1 Plxnc1 Plxnd1 Pmvk Pou3f1 Prex1 Prokr1 Psmb8 Psmb9 Pygl Rab3il1 Rab44 Rasa4 Rere
Retnlg Retreg1 Rgl1 Rassf4 Rin3 Rpl10a Rpl11 Rpl18 Rpl23a Rpl35 Rpl36 Rpl37 Rpl41 Rpl7a Rps14 Rps15 Rps18 Rps26 Rps5 Rps6ka2 Rps7 Rps9 Rusc2 Sc5d Scd2
Scgb1a1 Sec61a1 Selenon Sema4a Sema4d Sgsm2 Sh2d3c Siglec1 Siglecf Sirpa Slamf8 Slc15a3 Slc2a6 Slc30a1 Slc43a2 Slco4c1 Acat2 Son Sorl1 Spaca9 Speg Sqle Srebf1 Stard4 Stra6l
Tbc1d2b Tceal7 Tgfb1 Themis2 Tlr1 Tlr11 Tmcc1 Tmem178 Tmem205 Tmem72 Tmsb10 Tnfrsf14 Tpt1-ps3 Trafd1 Treml2 Tspan7 Tyrobp Ubtfl1 Use1 Vipr2 Vsig10 Xrn1 Zfp516 Zfp532 Zfp704
